Organism: Mus musculus
Source: Enrichr library TF-LOF Expression from GEO
Set type: genes differentially expressed after knockdown, knockout, mutation or overexpression of the named gene
Resource: http://www.ncbi.nlm.nih.gov/geo/

Up-regulated or higher (177):
4631422I05Rik, 5830468K08Rik, 6030442H21Rik, A430088P11Rik, Abcb10, Abcc5, Acaa2, Acbd3, AF251705, Agbl4, Agrp, AI447525, AI506883, Arhgef12, Arhgef28, Asap1, Atf3, AU015892, AV228877, AV338249, AW494399, AW556556, AW557309, AW742720, BB042748,
BB050233, BB053254, BB183534, BB190198, BB204535, BB211484, BB229373, BB363727, BB367621, BB448273, BB476471, BB484375, BB497623, BB559647, BB737118, BC024836, Bcl11b, Bcl2a1d, BE993003, BG076149, BG076154, BG147188, BI465650, BM118464, BM195033,
BM208677, BM247333, BM508517, BQ031998, BQ174879, Braf, C77805, C80998, C81615, Calm3, Ccl3, Cd83, Cds2, Ceacam1, Cep41, Cplane1, Cplx1, D5Ertd579e, Dcun1d4, Dhx33, Dnm2, Dynll1, Dynlt2a2, E030024N20Rik, Esr1,
Exoc4, Fbxw8, Fmn1, Fosl2, Foxp1, Fry, Fubp1, Gas2l3, Gcn1, Golga7b, Gpd2, Havcr2, Hdlbp, Herpud2, Hmgxb3, Insyn2a, Irf3, Itgb2l, Itih2, Itpr2, Kcnq1ot1, Kdm5c, Klf3, Klf6, Klf7,
Krit1, Lamc1, Lats2, Lcorl, Lemd1, Lrrc8e, Lyrm9, Map4k4, Mapk6, Mgst1, Mpc2, Msgn1, Myo10, Nav2, Nectin3, Nrp1, Nrp2, Ntrk3, Nup214, Pax3, Pcyt1a, Pdlim7, Pdzk1, Phf20l1, Pisd-ps1,
Pmm2, Ppp1r2-ps9, Prkx, Prl8a2, Ptprb, Rabl6, Rad54b, Rictor, Rnf166, Rnf4, Rock1, Rprd2, Sapcd2, Sbno2, Sema3a, Sfswap, Sgtb, Sirt3, Rfc1, Slc39a12, Slc5a12, Slc6a19, Slc6a6, Slc7a13, Slco6c1,
Slk, Sltm, Sntb2, Socs1, Spry4, Stom, Strip1, Stx1a, Sys1, Tacc1, Taf1d, Tcirg1, Tespa1, Tlnrd1, Tm6sf1, Tom1l2, Trak2, Trem2, Uba5, Ube2r2, Ubr1, Utrn, Ywhaq, Zc3h13, Zeb1,
Zeb2, Zfp944

Down-regulated or lower (183):
Rbm25 Zmat2 Cfdp1 Slc35a5 Capn7 Dusp15 Lamtor1 1700034E13Rik Vldlr Mageb16 Rmi1 Cfap184 4930455M05Rik Rbx1 BB373481 Zfp773 Eif3c Slc4a8 Slfn10 Srsf1 Rpl5 Rbm39 Ddrgk1 Fgfr1 5430411C19Rik
Pi16 3021401N23Rik BE955043 Mthfr BG068194 Zfp955a Rbm33 Ints12 Bpnt2 Tspyl3 BE953675 BB547266 Mast2 Snw1 Abcb7 BF658725 Cops6 BE944618 Pdcl2 4833408G04Rik BB782131 Metap2 BB343268 Aars1 Htatsf1
Zfp560 Zscan12 Cdc50c Uhmk1 Pkdcc Ctcf Zfp759 Dnaaf19 AV023631 C030015D19Rik BE951080 Fuca1 BC005624 Hdhd5 Tial1 Brd3 Rab7 Phf6 Matcap2 BE986517 Cdx2 Zfp865 Ifitm6 Rps6 Ranbp6
Nsa2 Slc9b1 BM239108 Gadl1 Vps50 Gadd45gip1 Nalcn Mfsd6 Gm19929 Krtap6-7 Ibsp Tube1 Chil4 BG071985 Fgfr4 Ghr AW824360 Nfib Arglu1 Tmem121b Tmem225 Slc9a9 Dydc1 Cckbr Eid2
Golt1b Creb1 Cbx2 Galnt10 Itm2b Lrrc57 Srsf3 Zfp953 Prap1 Dlst Hif3a Thrap3 Slc16a9 Cmtm2b Cln3 Map4k1 Bclaf1 Dnajc1 Stat5b St3gal3 Spop Sugt1 Sec61a1 Ca1 1700022F17Rik
C920021L13Rik BG070914 Cds1 Celf2 Ccdc172 Clcc1 BG075336 Setd4 Cox5b Atg2a BG075794 Ugt2b35 Zfp958 Ppm1l Cfap20dc Ccr4 Cyp4f16 Sfrp1 Dpp8 Tbc1d22b AW547549 Zfp273 Gpn1 Adprh P3h1
Actl6a Tex16 Cntn6 Boll Mlh3 Zfp959 2010106E10Rik Pou6f2 Tm9sf3 Mycs Ebna1bp2 Cd96 Themis3 BE948333 Mast3 BI664122 Nrm Mlph Zfp961 Rpl13a BG072191 Ndufb1 Snord116 BB279146 Thoc3
Crygs Ncbp3 Sim1 BM293452 4930523O13Rik Ankrd10 Mgll Nkain2

Gene list: sirt3 21397863 brown adipose lof mouse gpl1261 gds4058
Study: GDS4058
